Organism: Homo sapiens
Source: Enrichr library Diabetes Perturbations GEO 2022
Set type: genes differentially expressed in disease samples or models against controls
Resource: https://appyters.maayanlab.cloud/#/Gene_Expression_T2D_Signatures

Up-regulated or higher (239):
ABCA3, ABHD15, ABR, ACHE, ADGRB2, AJUBA, ANKRD16, ANKRD34A, ANKRD9, APLN, APOLD1, ARFGAP3, ARHGAP6, ARL13B, ART5, ASB13, ASPNAT, ATP10A, ATP6V1C2, BBC3, BCAR1, BCAR3, BCOR, BEND4, BRAT1,
BTG2, C1S, CALML4, CARD10, CARNMT1, CBARP, CBX2, CBX8, CCDC170, CCND1, CCNO, CDC42EP1, CDH6, CEBPB, CEP170B, CHST10, CHST3, COLEC11, DEXI, DGCR6, DNAJC15, DNAJC25-GNG10, DUSP16, EDEM3, EFNA4,
EFNB1, EID2, EIF3CL, ELFN1, EN2, FAM107A, FAM120B, FAM53B, FAM78A, FBXL19, FBXO41, FGFR1, FHL2, FHL3, FIGN, FOSL1, FZR1, GAB2, GAS2L3, GATA5, GBGT1, GINM1, GLI2, GLIS2, GNB3,
GOLGA8N, GPR3, GPRC5B, GRIA4, HABP4, HAGHL, HBEGF, HDAC9, HES7, HOXA10, HOXA11, HOXC13, HTRA2, ID1, ID3, IFFO1, INPPL1, IQCE, IREB2, ITPRIPL2, JADE2, JAG2, JAZF1, KANK1, KCNC1,
KDM6B, KIAA1549, LCTL, LDB2, LEF1, LHX1, LIN28A, LIN7B, LRFN3, LRFN4, LRP2, LRP8, LRRC37A, LZTS2, MAPT, MARVELD1, MDP1, MECP2, MEIS2, METTL23, MEX3A, MLLT6, MRPL34, MTCL2, MYB,
NAB2, NACC2, NAPEPLD, NBPF20, NFKBID, NFKBIE, NHS, NIN, NOX4, NR2F2, NR2F6, NRIP1, OLIG2, P4HA1, PGBD5, PHF23, PHLDA1, PHLDA3, PIDD1, PKD1, PLA2R1, PLCD3, PLEC, PLEKHG3, POFUT4,
POU6F1, PPM1N, PPP1R10, PPP1R3D, PPP1R9B, PRKCD, PRR36, PRRX2, PYGO1, RAD52, RALGAPA2, RARG, RFX4, RFX5, RFX7, RHOBTB3, RHOF, RILPL1, RNF135, RNF217, RNF24, RTN4RL1, RTN4RL2, RUMY4, SACK1G,
SAMD10, SAPCD1, SDC4, SEMA6D, SERTAD3, SETD1B, SH2B3, SHB, SIX5, SKIL, SLC16A9, SLC17A9, SLC29A4, SLC2A6, SLCO5A1, SMIM14, SOX13, SOX8, SPRED2, SPSB4, SRF, ST3GAL1, ST3GAL6, ST6GAL1, ST6GALNAC6,
TAF4, TAL1, TBCCD1, TBKBP1, TCEAL1, TCF15, TFR2, TGFB1, TGIF2, TIGD5, TLE3, TLX1, TMEM121, TMEM8B, TNFRSF12A, TNRC6C, TOX2, TPPP3, TRIM24, TRIM3, TRIM72, TRIML2, TSPAN9, TTC39B, TTC7A,
TTPAL, USP42, VARS2, VENTX, VWA1, WT1, XKR6, ZBTB7B, ZEB2, ZHX2, ZNF219, ZNF319, ZNF527, ZNRF1

Set: GSE154649 DOXY 8-5Hrs DUX4 Hs AMLCells
Study: GSE154649
